Gene list: Demeclocycline_MIA PaCa-2
Species: Homo sapiens
Database: Harmonizome dataset Tahoe Therapeutics Tahoe 100M Perturbation Atlas
Description: Demeclocycline perturbation in MIA PaCa-2 cell line (Tahoe Therapeutics)
Set type: drug perturbation
Association: gene-drug perturbation associations by differential expression of gene following drug perturbation
Measurement: gene expression by RNA-seq

Increased expression (100):
- NFAT5 (nuclear factor of activated T cells 5)
- PSD3 (pleckstrin and Sec7 domain containing 3)
- CAPRIN2 (caprin family member 2)
- BCAR3 (BCAR3 adaptor protein, NSP family member)
- DST (dystonin)
- RPS12 (ribosomal protein S12)
- ZDHHC14 (zDHHC palmitoyltransferase 14)
- HLA-B (major histocompatibility complex, class I, B)
- WWTR1 (WW domain containing transcription regulator 1)
- TPT1 (tumor protein, translationally-controlled 1)
- IMMP2L (inner mitochondrial membrane peptidase subunit 2)
- TP63 (tumor protein p63)
- TSC22D1 (TSC22 domain family member 1)
- RASSF8 (Ras association domain family member 8)
- RPL31 (ribosomal protein L31)
- VCL (vinculin)
- PDE10A (phosphodiesterase 10A)
- RPS8 (ribosomal protein S8)
- RPL12 (ribosomal protein L12)
- RPL37A (ribosomal protein L37a)
- CD44 (CD44 molecule (IN blood group))
- INTS6 (integrator complex subunit 6)
- RPL26 (ribosomal protein L26)
- ZSWIM6 (zinc finger SWIM-type containing 6)
- GNGT1 (G protein subunit gamma transducin 1)
- SDK1 (sidekick cell adhesion molecule 1)
- ARHGAP5 (Rho GTPase activating protein 5)
- CSMD3 (CUB and Sushi multiple domains 3)
- PRELID2 (PRELI domain containing 2)
- RPS17 (ribosomal protein S17)
- TFPI (tissue factor pathway inhibitor)
- RPL36 (ribosomal protein L36)
- ENO2 (enolase 2)
- DPYD (dihydropyrimidine dehydrogenase)
- CADM2 (cell adhesion molecule 2)
- RPS10 (ribosomal protein S10)
- RPL38 (ribosomal protein L38)
- IQCJ-SCHIP1 (IQCJ-SCHIP1 readthrough)
- HDAC9 (histone deacetylase 9)
- RUNX1 (RUNX family transcription factor 1)
- B2M (beta-2-microglobulin)
- FMNL2 (formin like 2)
- RPL37 (ribosomal protein L37)
- KCNMA1 (potassium calcium-activated channel subfamily M alpha 1)
- SEMA3A (semaphorin 3A)
- NPAS2 (neuronal PAS domain protein 2)
- ASPH (aspartate beta-hydroxylase)
- RPS25 (ribosomal protein S25)
- PMEPA1 (prostate transmembrane protein, androgen induced 1)
- HLA-A (major histocompatibility complex, class I, A)
- SP100 (SP100 nuclear body protein)
- BIRC3 (baculoviral IAP repeat containing 3)
- ZBTB20 (zinc finger and BTB domain containing 20)
- UBE2E3 (ubiquitin conjugating enzyme E2 E3)
- PRKCE (protein kinase C epsilon)
- PRKN (parkin RBR E3 ubiquitin protein ligase)
- DNER (delta/notch like EGF repeat containing)
- RPL36A (ribosomal protein L36a)
- VEGFC (vascular endothelial growth factor C)
- MYCBP2 (MYC binding protein 2)
- PLEKHA4 (pleckstrin homology domain containing A4)
- HOMER1 (homer scaffold protein 1)
- ZBTB38 (zinc finger and BTB domain containing 38)
- PLSCR1 (phospholipid scramblase 1)
- TTC3 (tetratricopeptide repeat domain 3)
- HIVEP3 (HIVEP zinc finger 3)
- HIVEP2 (HIVEP zinc finger 2)
- PPP1R15A (protein phosphatase 1 regulatory subunit 15A)
- CMIP (c-Maf inducing protein)
- RAD51B (RAD51 paralog B)
- RAPH1 (Ras association (RalGDS/AF-6) and pleckstrin homology domains 1)
- WDR27 (WD repeat domain 27)
- RPS13 (ribosomal protein S13)
- RPL11 (ribosomal protein L11)
- IFI6 (interferon alpha inducible protein 6)
- RERE (arginine-glutamic acid dipeptide repeats)
- RPS29 (ribosomal protein S29)
- MTR (5-methyltetrahydrofolate-homocysteine methyltransferase)
- MTHFD2L (methylenetetrahydrofolate dehydrogenase (NADP+ dependent) 2 like)
- APLP2 (amyloid beta precursor like protein 2)
- NFKBIA (NFKB inhibitor alpha)
- NEK10 (NIMA related kinase 10)
- AKAP12 (A-kinase anchoring protein 12)
- RPL27 (ribosomal protein L27)
- AEBP2 (AE binding protein 2)
- RPS3 (ribosomal protein S3)
- LRRC49 (leucine rich repeat containing 49)
- LPP (LIM domain containing preferred translocation partner in lipoma)
- IL1RAPL1 (interleukin 1 receptor accessory protein like 1)
- RPLP2 (ribosomal protein lateral stalk subunit P2)
- SLK (STE20 like kinase)
- ABTB2 (ankyrin repeat and BTB domain containing 2)
- HERC4 (HECT and RLD domain containing E3 ubiquitin protein ligase 4)
- EGFR (epidermal growth factor receptor)
- RCOR1 (REST corepressor 1)
- UBAP2 (ubiquitin associated protein 2)
- RPL28 (ribosomal protein L28)
- SLC4A7 (solute carrier family 4 member 7)
- CXCL8 (C-X-C motif chemokine ligand 8)
- VMP1 (vacuole membrane protein 1)

Decreased expression (100):
VIM, GAPDH, HSP90B1, HSPA5, TMSB4X, GPRC5A, RAI1, MT2A, PTMA, TXNRD1, LOC112694756, MT1X, ZMYND8, EZR, ERO1A, EEF2, ACTG1, TMSB10, CENPF, MKI67, GARS1, SERPINE1, PABPC1, PGK1, ANXA1,
DLG1, TOP2A, KDM3A, SEPTIN7, RTN4, POTEF, HSPA9, USP34, NUCKS1, SMC4, CANX, XPO1, KHDRBS1, ERRFI1, UAP1, ARL6IP1, PRKDC, TNFRSF10D, NPM1, YBX1, WDR45B, FLNB, NAMPT, ZFR, PPP2R2A,
EIF4A1, PHLDB2, SRGN, ANLN, RBM25, LDHA, AHNAK, APP, AP2B1, MIS18BP1, ASAP1, DYNC1H1, EGR1, RPL5, CKAP5, YBX3, LMAN1, DIAPH3, UBC, TUBB, ACTR2, SLC25A36, NUP58, POLR2A, PRRC2C,
TMEM123, CELF1, SLC38A2, RBM39, POM121, SRGAP1, POM121C, SEMA3C, PTPRF, AFF4, MAP1LC3B, KPNB1, S100A10, RLF, FOSL1, MTF2, MATR3, EMP1, HSP90AB1, WSB1, HDLBP, TMEM41B, ZNF217, GNAS, RRM2
